Set: LACZ M617
Species: Homo sapiens
Database: Enrichr library LINCS L1000 Chem Pert Consensus Sigs
Set type: genes differentially expressed after treatment with a drug or compound
Resource: https://maayanlab.cloud/sigcom-lincs/#/Download

Up-regulated or higher (244):
TNNC1, CRP, ABCC4, ATF3, DNAJB2, C9, MT1E, EDEM1, ABLIM3, ARL8B, PRDX4, AHNAK2, GCLC, DNM1L, CCDC92, GNB2, RGCC, IGF2BP3, MAP4K3, KYNU, ZBED2, KAT2B, PALMD, NCK1, CLIC5,
GRWD1, PRKCI, CFB, RRP12, E2F5, CDC20, NUDT9, ATP1B3, OLR1, RAB4A, LGALS3, POSTN, GALNT2, SEMA3C, KLK6, MTX2, PCDH9, FNTA, HIGD1A, FZD5, FGFR3, SCARA3, ATG4A, ADAM28, SERPINB7,
TGIF1, AKR1C1, CHL1, TCF4, CHCHD7, ADGRA3, THUMPD2, YTHDF1, IFT20, BIK, LACTB2, ALDH8A1, NUP107, FABP5, MAP7, UBE2E1, CLU, CDC37L1, EPHB2, SLC38A2, BANK1, MT1H, EFNB2, ENTPD4, LRIG1,
IARS2, STAM, JUP, CD9, CAT, PLBD1, RAG1, ITGAV, PLSCR3, HMG20B, FLRT3, SPTSSA, C1QTNF3, ZFAND6, ALDH1A3, TIMM17B, NIF3L1, CCNE2, WDR11, MMADHC, SH3TC1, MLF1, CEP70, SLC2A1, LOX,
PRKAR2B, IDO1, ITGB1, ENO3, MICU2, NBR1, TCIM, KEL, PF4, CYP2E1, MT1X, XPO7, IRF4, F3, COL4A5, TMEM47, ATF5, ALOX5, SIK1, COMP, GMPR, PSMD10, TIMP4, SLC25A13, LIPE,
TSPAN12, ALG6, PPOX, PON2, TTN, PCNA, RNPS1, HNRNPR, HSPA14, RCBTB1, AKR1C3, S100A6, PKP2, UPK1B, EFEMP1, USP33, RUBCNL, CDH6, SLC30A1, FADS3, HLTF, LBH, MT1M, MT1G, MT1HL1,
OSBPL9, CLGN, MN1, AGTR1, TCL1A, IL7R, AGL, ITGB3, CD58, LAP3, IFI6, FOLR1, HMBS, GADD45B, CXCL9, BMP2, MT1F, SCEL, ARAP2, MS4A1, ATP2B2, SLC25A36, SLC4A4, CTSV, TIMM9,
TYMS, CD38, TFR2, GOLIM4, OPN3, COL4A6, TGM2, NRIP1, BET1, DPEP1, CYP4F3, CBX3, NECTIN3, MRPL15, EHHADH, CD19, AKR1C2, XK, SPTA1, FOSB, CSGALNACT1, CHAC1, IL15, ACSL3, TNK2,
NUP133, APOBEC3B, PCK1, CD79A, SCG5, CXCL11, TAL1, GGH, HBD, TCL1B, ZMYM2, TGFBI, RCN2, TMEM267, CAPRIN2, BTG1, MSRB2, CELSR1, CRLF1, CDK2AP1, COL5A1, CALB1, MRFAP1L1, REG1B, NUSAP1,
COL11A1, KLF1, COMMD3, CDKN2A, SSB, CD320, CP, NLRP2, QDPR, ELK3, MSLN, BCAM, FZD6, LTBP1, MTIF2, PHTF2, PNOC, SLC38A1, ZBED5

Down-regulated or lower (247):
A2M, ABCA8, ACADVL, ACAT2, ACSL1, ACSS3, ACTG2, ADIRF, ADORA2B, AKAP12, ALDH9A1, AMIGO2, ANXA10, AP1M2, AREG, ARG2, ARHGEF3, ARMCX1, ASCL1, ATP5PD, BEX1, C3AR1, C7, CADPS2, CALML3,
CAMK2N1, CANT1, CCNB1, CCP110, CD200, CD300A, CD40, CD44, CD83, CDH1, CDH11, CES1, CFD, CHI3L2, CLEC11A, COCH, COL21A1, COL6A1, COL6A2, COLEC12, COTL1, COX7A1, CPE, CRYBG1, CSRP1,
CST1, CSTA, CTSA, CTSG, CX3CL1, CXCL14, DAXX, DDAH1, DEFB1, DEGS1, DHRS2, DKK1, DLG5, DLK1, DNAJC12, DPP4, DPYSL3, DSP, EEF1A2, EFHD1, EFNA1, EFNB3, EIF5A, EMILIN1, EMP2,
ENOPH1, EPCAM, ESR1, EZR, FAM13A, FBLN1, FCGBP, FCGR2A, FCGRT, FERMT2, FLT3, FNBP1, FOLR2, FRZB, FTH1, FXYD6, GABRP, GAS1, GJA1, GOLGA8H, GPM6B, GPX3, GRAMD2B, GUCY1A1, GULP1,
HEY1, HGF, HOPX, HSPA1A, HSPA2, HYOU1, ID4, IGFBP2, IGSF1, IL1R2, INSR, IQGAP2, IRF7, ISLR, ITM2A, ITPKB, JAM3, JMJD6, JOSD1, KAT6A, KAT6B, KIF5C, KLF6, KRT14, KRT15,
KRT18, KRT19, KRT5, LAMA2, LCP1, LDB2, LMO2, LPCAT1, LYVE1, MAOB, MATN2, MBP, MERTK, MMP7, MOXD1, MRPS2, MS4A4A, MSX1, MTMR11, MXRA7, MYLK, NDNF, NELL2, NHERF1, NID1,
NPTX2, NR2F2, NXN, OLFM1, OLFML3, PAPSS2, PCOLCE, PDGFRA, PEG3, PENK, PHLDA1, PHLDA2, PIEZO2, PITPNC1, PLAC8, PLIN2, PLS3, PMP22, PRKCA, PROM1, PSIP1, PTGER4, PTPRK, PTX3, QPCT,
RAB11FIP1, RAB13, RAB25, RAB8A, RAPGEF5, RARRES2, RASL11B, RFTN1, RGS1, RGS16, RHOB, RIPK4, RNASE1, RNH1, ROBO1, RPS4Y1, RUNX1, S100A10, SAMSN1, SAP30, SCGB2A2, SCML1, SCUBE2, SDC1, SELENOP,
SERPINA1, SERPINB1, SERPINF1, SF3B5, SFRP1, SFTPB, SH2B3, SHB, SLC12A7, SLC25A6, SLC39A8, SLC43A3, SORL1, SOWAHC, SOX9, SPART, SPINK2, SPINT2, SPON2, SPRED2, SRC, STAP2, STC1, STK10, SYNM,
TACSTD2, TCN1, TFF1, TFPI, TFPI2, TGFBR3, THBS2, TMEM204, TMSB15A, TOX3, TRPV2, TSPAN8, TUBB2B, TWIST1, USP11, VCAM1, VGLL4, VNN1, WIF1, WLS, ZC3HAV1, ZW10
